Organism: Homo sapiens
Source: Harmonizome dataset NIBR DRUG-seq U2OS MoA Box Gene Expression Profiles
Set type: drug perturbation
Association: gene-drug perturbation associations by differential expression of gene following drug perturbation
Measurement: gene expression by RNA-seq

Increased expression (537):
KISS1, UPP1, ATP6V0B, SERPINB2, HMGA1, HRNR, TIMP1, MT2A, TGM2, MYEOV, MMP9, ESM1, SLC3A2, SDC4, MFSD2B, PFN1, SPHK1, PLAUR, IL1A, RPL23, FAU, UBC, SNU13, ALPL, SSR3,
IER3, CD63, ATF4, RHOC, SACK1A, EIF4EBP1, FOXD1, MRPL52, TMEM158, CXCL3, AUP1, CCL3, CXCL8, RPLP2, TM4SF1, NME1, PRR9, MMP10, RPL19, GSTO1, PPIF, CEBPB, RPL15, RPL37, PSMB7,
SPRR2D, UBA52, KCNMA1, RPL28, TMEM147, VGF, PSMD2, ITPA, LRRC8A, MLC1, SLC1A5, NOP16, TRIB3, SPNS1, EFHD2, RPL38, MMP3, PFDN2, SMAGP, EIF1, TNIP1, CSF3, RPS5, RPS10, SCG5,
MAP2K3, NEDD4L, FRMD6, ARC, ARHGAP22, CSF2, CSNK1E, PPP1R15A, SSR4, C8orf33, TOMM34, RPLP1, CTSB, PSMA7, CSNK2B, RPS15, TIMM13, SNRPB, BOLA2B, RPS18, ZNRD2, SLC25A37, RPL31, IL24, PES1,
SLC25A21, LAMC2, YBX1, PLEC, PHC2, RPL13A, PDLIM4, SLC20A1, ARPC4-TTLL3, CLIC1, TAGLN3, PPP1R18, TNFRSF12A, ANTXR2, CDC37, TMBIM6, BCL2A1, M6PR, CD59, TPST1, FKBP1A, TRAF1, MAP7D1, CAPN2, SPRR2A,
RPL27, NDUFAF8, RPS9, RGMB, RPS19BP1, SH2D5, ANXA2, PPP1R14B, SEC61B, CTSS, FXYD5, KRT6A, AGTRAP, EEF1AKMT4, CASP4, PPY, CLMB, FOSL1, YRDC, DVL1, ZNF593, RPL8, MED10, PSMB3, AREG,
SHMT2, SERPINA1, S100A11, DPF3, OTOS, GNG5, CD44, PLAU, LAMB3, MPP4, TRPV3, TOMM5, S100A2, SAA2, MYCT1, KRT18, MYL12B, QSOX1, RPL37A, ANKRD11, NLRP3, MC5R, ARPC1B, MAPKAPK3, PRDM1,
SLC25A19, GPATCH4, SOD2, NAA10, CDPF1, HLA-E, DOCK4, G0S2, LCE1C, NOP10, CD82, SEMA7A, CTPS1, MFGE8, IL32, COL22A1, YWHAB, DMAC1, DGKI, NFKBIE, WDR74, ETV4, PRELID1, RPL35A, EWSR1,
SYTL3, COMT, IFRD2, UROD, SCAMP3, RPS27, ERCC1, SLC48A1, EXOSC4, SLC22A1, MRPL36, MRPS34, BTN3A3, VIM, RHOF, SNRPD2, RNF181, TMSB10, PYCR1, CIB1, TMEM132A, RAN, CIAO2B, SEC61A1, AEN,
ZFAND2A, AGO2, IMP4, RPSA, MVP, EIF3C, OCIAD2, RPS21, GOLT1A, JOSD1, EIF3G, EMC6, APRT, ISG20, DCDC2C, EPHA2, EIF6, TMEM208, MTLN, RNASEK, EIF3I, GMNN, LETM2, EMG1, MAFF,
FGF5, RSL1D1, SLAMF9, GRAMD1B, PI3, HGS, PSMG3, CYSTM1, PNMA6E, RNASEH2A, COMMD5, VAPA, CCL3L1, MAP1LC3B, SPOCD1, EVA1A, MGLL, RRP12, EMP3, DEFB103B, PHB2, CHURC1-FNTB, RPL7A, ASB1, SF3B5,
MCFD2, EFR3B, MCRIP1, IPO4, NDUFB9, GADD45GIP1, EXOSC5, PSMD4, RPS2, MYC, RPL30, IL11, PLK3, RPL4, ROBO4, NAT9, POLR2F, ATP5MF, PPP3CA, TOMM40, CD3D, SLCO4A1, NPM3, EBNA1BP2, SLC39A13,
LRRC59, UCK2, MRPS18B, SQSTM1, PSMD13, RPS10-NUDT3, IFFO1, MYDGF, ERRFI1, LINC02762, FKBP1C, OVCA2, DUSP2, VASP, SEC14L3, MRPL15, DUSP5, GALE, NDUFB11, NR4A1, GRWD1, TXNL4A, GLIPR1, TRIB1, BIRC3,
SNX5, SNRPC, BATF, RPS29, TIMM50, ATP5MG, TXNL4B, SPSB1, SLC25A22, RPS25, SLC7A8, OSBP2, AK2, POLR3D, BOLA3, ATOX1, TRMT61A, RACK1, RRP9, CCL4, TMX2, DPM2, TMEM205, ARPC2, CORO7-PAM16,
CD274, SYNJ2, RANGAP1, RPL10A, SURF2, EEF1D, MAP3K7CL, RPL41, RPL36, GLRX, GPANK1, NLE1, EIF2B5, VSTM1, RPS8, LRRC75A, SH3GL1, TMEM200A, RPL26, RPL35, EXTL3, SLC52A2, DNPEP, RPS4X, HAX1,
TNFAIP3, BCL2L1, RPL18A, LPXN, OLAH, CHCHD2, FRMD4A, LSM10, CAP1, TPD52L2, YDJC, SZRD1, TNNC1, SLC7A5, DUS1L, RELT, SERP1, CNPY2, SINHCAF, NDUFC1, DCTD, RPL32, WWC1, VEGFC, PDRG1,
CDCA4, TNFRSF10B, SLC25A38, CAMK2N1, PSMA5, NDUFB8, SURF4, LRP10, SGTA, IL7R, PSME3, VPS25, KIFC3, NOL7, RNF114, NFKB2, CHST3, MDH2, FASTKD4, RYR2, JMJD4, DESI2, ZNF697, CHAC1, SRMS,
EMILIN2, SUN3, ZNF655, RPS19, MT1H, MCL1, LBHD1, IER2, ST3GAL1, C19orf25, SH3BGRL3, BIK, ITGB5, ATP2B1, MDFI, KCTD5, ABHD2, EIF5AL1, NXT1, TAF13, TMEM33, MID1IP1, MRPL58, AVPI1, HLA-A,
USP36, MCTS1, CD68, PUF60, RPS12, TM4SF19, SEC61G, ATG101, DDX49, KCNG1, JTB, PSMC5, PSMB4, CYB5R1, FARSA, AP2S1, RNASE1, PTPN7, TXNDC17, COPS9, PEA15, DPH2, PARP8, ELOVL1, RNASE7,
PAM16, CD22, PSMD8, HSPA8, AAMP, RELB, WDR77, IL1RAPL1, ABL2, POLR3H, RPS7, EIF3D, EIF3H, GUK1, NFKBIB, TSPAN4, GCNA, NSUN5, RP9, GPR176, RPL27A, GRINA, CDC123, TIMM44, SMN1,
RGS2, PXDN, DDX56, CCL4L2, RHOG, MYL12A, RELL2, SUB1, CCNB1IP1, STK40, WDR35, TUBA1C, FBXO32, PLEKHB2, DDIT3, IL4I1, SMIM12, ZC3H12A, NDUFB4, GULP1, RPS13, SPATS2L, ALG10B, STEAP1, PTPRR,
INHBA, ATP6V0E1, CATSPER1, MRPS25, GPR4, BUD23, TWNK, SHC1, PRMT5, GPR3, ITM2C, SRPX

Decreased expression (523):
CRYAB, TPM1, CLU, SMIM29, CPA4, GSTM4, TMSB4X, HSPB1, MMP24, FADS2, TUBB4B, KRT17, TNNI3, MDK, DHRS2, MAGED1, ID1, CLPTM1L, TK1, PDLIM1, CNN1, EDN2, HAPLN1, HSPA1A, C1QL1,
COL1A1, SPARC, MARCKSL1, STMN1, TAGLN, PAFAH1B3, PCLO, MYL9, ERG28, GAMT, FTL, FZD2, GSN, RTN4R, SYNGR1, JUND, SSC4D, CALB2, PTMS, FDXR, LOXL1, SLC25A1, KRT8, AKR7A2, GLIPR2,
QPRT, LOXL4, SCD, NME4, FSCN1, NPPC, SLC29A4, BEX3, DKK3, NOTCH3, FXYD6-FXYD2, MAGED2, DHCR7, IDH2, ZCCHC24, PLCD1, TMEM37, PDXK, CPNE2, LAMA5, WNT6, TRAPPC1, RRM2, CENPM, METRNL,
SDC3, ARHGEF40, HSD17B4, NDN, CNFN, CARHSP1, TIMP3, TUBB2B, KRT81, TUBB, NES, TNNT2, NXN, SCARA3, F2R, TYMS, NPC2, SLC22A17, SPTAN1, TUBA3C, DIPK1B, PCLAF, ALDH3B1, SH3D19, CAVIN1,
CNPY4, TCF7L1, APLP1, C1QTNF2, MOV10, SLC29A2, ROGDI, FOXO6, GSDMD, C1orf198, SLC2A4RG, IL18, BMP4, UBL4A, LIMS2, NEURL1B, OLFML3, SLC12A7, GAS6, FDFT1, EHD2, NAA38, RBP1, KRT80, FSTL1,
ARF5, COL16A1, THY1, PTK7, CNN3, PRAME, EEF1A2, CXXC5, ZKSCAN2, GALK1, TMSB15B, SAC3D1, UBE2C, FOXS1, SERPING1, CDCA3, HR, REEP2, CRIP2, MVD, CCDC85B, SERPINH1, RAB11FIP4, PGM1, SDC2,
NIPSNAP1, CBX2, PPDPF, WFS1, UCP2, GNAS, AP1M2, SNRPN, SLC25A10, MYL6, TIMP2, RASSF7, ITGB4, MPP2, RAB11FIP1, IGFBP5, TNNT1, KANK2, CSDC2, MCM3, CD70, HMGB2, RNF138, SLC44A2, EEFSEC,
IGFBP6, TRIOBP, MAGED4B, VCP, SAFB, OBSL1, TMEM200C, CLDN4, ARVCF, KIAA0930, BLVRB, ASF1B, PCOLCE, SREBF2, SMAD6, NAXE, FEN1, GSTZ1, LMCD1, AURKB, C1D, SLC25A23, CRABP2, FLOT1, MXD3,
MKI67, RUNX2, SNAPC1, ANKRD2, DYSF, SELENOW, HCFC1R1, CCDC3, NFIB, P3H3, CDKN2C, SYNPO, MICALL2, TUFT1, S100A10, EFEMP1, KIF20A, TINAGL1, SDC1, ECH1, IDH1, SNRNP70, GNAZ, HDGFL2, ZNF395,
GPX1, PTOV1, RABAC1, MANBA, FKBP1B, NDUFB10, ANXA10, MFAP2, IMPA2, LONP1, GABARAP, TSEN34, TMEM38A, SELENOO, SREBF1, PALLD, RNPEP, GPX3, RAB7B, ERBB2, ESYT1, TCEA2, RASA4B, DDB2, NINJ1,
LRIG1, TSTD1, CDKN3, PLEKHO1, PFKL, PDZD2, MCM7, SUMO2, CDK2AP2, LMBR1, DDAH2, UNC119, TRIM28, NNMT, NME3, TP53I3, SPIRE2, NPPB, L1CAM, TP53I11, PLCXD1, MSMO1, CCS, PTPRJ, ARL4C,
APOL1, ZDHHC12, TRIM16, MAB21L4, GADD45B, SACK1D, BIRC5, NTM, SEMA3B, ALPP, UACA, RUSC1, MYBL2, NAGA, LZTS1, SNX7, TIPE1, NADSYN1, OGDHL, AP2M1, CAMK1, CACNB3, PALM, KCTD17, CALM3,
PNKP, ALKBH7, PCBP4, CAMK2G, CMBL, RIPOR2, FBXL15, ALOX5, PARD6G, JPH3, CENPF, CLIC3, THOC6, TUBB2A, TOP2A, CDIP1, TP53I13, PHPT1, TRAPPC9, FBXO2, PSRC1, GSTK1, CCM2, TIAM2, CARD10,
VEGFB, ACKR3, LRRN1, TMEM238, SALL2, DNMT1, PDK2, CALR, PIDD1, PHKG2, TTYH1, FBXO44, PHGDH, AMPH, SYTL1, FNDC4, EPS8L2, TMEM106C, PLK2, INPP5J, REXO2, STXBP2, TP73, C1QTNF12, DGCR6L,
EFEMP2, HMG20B, MISP, NF2, FIBP, WNT11, IFI30, KIFC2, FAM117A, MTUS1, TMEM53, PACSIN3, ACTR1B, TEAD2, B4GALNT4, PLXND1, HSD17B8, USP5, ASAH1, EVL, PDLIM7, CRYBG2, JMJD8, CST3, SFRP1,
CRTAP, WWP2, ARSI, MCM6, PLCB3, COL18A1, SOX12, RIMS3, EIF4EBP2, RHOB, CNPY3, ITGA7, TGFBI, CLSTN1, NLGN2, ADGRB2, TUBA4A, HOXC11, IFT22, ARL2, GPC4, INCENP, IGSF9, ANLN, GALNT17,
DNAJB2, GXYLT2, FLOT2, AGBL5, ESPL1, SERPINB6, RAB32, ZNF404, CTDSPL, LMNA, TEDC2, POGZ, MZT2A, NFATC1, ANXA8L1, SPEG, THEM6, C1orf53, ZNF74, TMEM8B, HRCT1, CTSH, NMU, KIFC1, CTXN1,
ELAVL1, CXCL14, RECQL4, CD81, SIK2, BAIAP2, RRAS, SLC26A6, EPHB3, RARRES2, KLC4, PLEKHG4B, TRIM5, YPEL1, PINK1, LYPD1, KDELR3, MN1, PCYT2, SOX4, ACSF2, DLGAP5, SEMA3F, KCNJ3, CCDC80,
TROAP, LYPD6, MAP1B, TMEM9, MAP4, TIMELESS, SYNGR3, KCNIP3, HDLBP, POLD1, RHOBTB3, TRIM6-TRIM34, TPGS2, CENPA, BRI3BP, NPLOC4, RNASET2, DOK7, HMX2, LAMTOR4, LAGE3, CENPH, SARAF, BOK, SAMD1,
HNRNPD, USP22, FCF1, FLYWCH2, BCL7C, SGCB, ADI1, MEIS3, CYTH3, UNC13D, C11orf24, SHC2, CTSD, PIMREG, SH2B2, PHACTR4, PHLDB1, GAS2L1, CPSF4, DPYSL5, ZNF467, ARHGEF25, IFI6, TACC3, TMEM14A,
MAP2K2, SCRN2, CYB5A, EFNA4, CLSTN3, GNAI1, DNM1, GINS4, MINDY4, CACFD1, TGFB2, SUOX, CALM1, A1BG, RCAN3, GINS2, IQSEC2, RABL6, CKAP4, RAB26, LRPAP1, FST, METRN

Gene set: AE-51-ZO26_10uM
Dose=10uM, PF-06446846, pcsk9 translation inhbitor targeting RPL17, PCSK9 (Novartis, 86271238)
Link: https://pubchem.ncbi.nlm.nih.gov/compound/86271238
